Organism: Homo sapiens
Source: Enrichr library LINCS L1000 Chem Pert
Set type: genes differentially expressed after treatment with a drug or compound
Resource: https://clue.io/

Up-regulated or higher (28):
DCAF6, SH3BP5, PTPRF, EPHA3, HLA-DRA, LINC01565, ENPP1, TRIM13, CEBPB, ALG12, TNFRSF21, DTX2, MISP, CDC14B, IGHM, KLHL26, BNC2, TMEM230, ADCY9, NFATC4, APMAP, NTRK2, PRMT8, ASF1B, HDAC6,
CEBPD, CTSE, CEP43

Down-regulated or lower (32):
- AKR7A3 (aldo-keto reductase family 7 member A3)
- AKT1 (AKT serine/threonine kinase 1)
- ALOX12 (arachidonate 12-lipoxygenase, 12S type)
- ANKRD36BP2 (ankyrin repeat domain 36B pseudogene 2)
- APLNR (apelin receptor)
- BAHD1 (bromo adjacent homology domain containing 1)
- BZW1 (basic leucine zipper and W2 domains 1)
- CALU (calumenin)
- CATSPERG (catsper channel auxiliary subunit gamma)
- CDK10 (cyclin dependent kinase 10)
- CDKN2D (cyclin dependent kinase inhibitor 2D)
- CEP57 (centrosomal protein 57)
- COPZ2 (coat protein complex I subunit zeta 2)
- ECEL1 (endothelin converting enzyme like 1)
- EED (embryonic ectoderm development)
- EPB41L3 (erythrocyte membrane protein band 4.1 like 3)
- FLJ42627 (uncharacterized LOC645644)
- GFI1B (growth factor independent 1B transcriptional repressor)
- GMNN (geminin DNA replication inhibitor)
- GRN (granulin precursor)
- H4C4 (H4 clustered histone 4)
- HLA-B (major histocompatibility complex, class I, B)
- IFNA2 (interferon alpha 2)
- ITGB4 (integrin subunit beta 4)
- KHDRBS3 (KH RNA binding domain containing, signal transduction associated 3)
- LDAH (lipid droplet associated hydrolase)
- NPEPL1 (aminopeptidase like 1)
- PHKB (phosphorylase kinase regulatory subunit beta)
- PLCB3 (phospholipase C beta 3)
- PRY (PTPN13 like Y-linked)
- REEP4 (receptor accessory protein 4)
- RPA1 (replication protein A1)

Gene list: CPC006 HCC515 24H-pp-30-11.1
